Set: Curefast Accelerating Research Families GSE100427 1
Species: Homo sapiens
Database: Enrichr library RNAseq Automatic GEO Signatures Human
Study: GSE100427
Set type: genes differentially expressed between conditions of a GEO RNA-seq study

Up-regulated or higher (250):
AC010970.2, ACO1, ADCK2, AKT3, ANKRD13B, ANP32B, AP2A2, ARAF, ARF1, ARHGEF6, ATP5F1D, AXIN1, B4GALT3, BAIAP2, BBLN, BCR, BRD3, BTBD2, BTG2, C1orf35, CCL22, CCM2L, CDC25B, CH507-42P11.8, CHID1,
CHLSN, CIZ1, COQ8A, CRTAP, CTDNEP1, CXCR5, DDX54, DENND1A, DPM3, DPP7, DVL1, EHD1, EIF3B, EIF3C, EIF4EBP2, ENTREP3, EPN1, ESRRA, EXD3, FAM3A, FBXW5, FGF23, FKBP8, FLOT2, FOXK1,
FRG1BP, FRG1CP, FSCN1, FZR1, GAL3ST2, GALNT9, GAS2L1, GET4, GIT1, GNB2, GPR153, GRK2, GTPBP1, GTPBP6, GUK1, H1-10, H1-3, H1-4, H2AC12, H2AC14, H2BC14, H3C2, HABP2, HDAC5, HDGF,
HIP1, HIPK2, HPCAL1, HSPA1A, IER2, INTS1, IP6K1, IRAK1, ISG20L2, JTB, KLF13, KRI1, KRT8P36, LRFN4, LRRC20, LRRC71, MAD1L1, MADD, MAP1LC3A, MAP1S, MAP2K2, MAPKAPK2, MARK2, MAZ, MBD3,
MECP2, MED16, MEF2D, MEPCE, MLXIP, MMP1, MMP3, MPG, MPST, MRPL41, MRPS2, MRTFA, MSN, MT-ND1, MT-ND4, MTRNR2L1, MTRNR2L12, MTRNR2L6, MTRNR2L8, MUC16, NAV1, NDUFS7, NELFB, NEU4, NHSL3,
NOP53, NOTCH1, NSMF, NUDCD3, NUP133, NUTM2B, NXN, OTUD1, PAFAH1B2, PAK2, PCBD1, PCDHGC3, PDE4DIP, PHC2, PI4KB, PIK3C2B, PIK3R2, PIM3, PKN1, PMVK, POLD2, POLR2A, PPP1R15B, PPP2R3B, PRCC,
PRKAR1B, PRR14, PTGES2, PTPA, PTPN23, PTX4, PWWP2B, PYGO2, RAB13, RAB1B, RABL6, RASA4, RASIP1, RBM10, RBM38, RETREG2, REX1BD, REXO4, RHBDD2, RHO, RNF187, RNPEPL1, RP11-108M9.5, RP11-1113L8.6, RP11-216L13.17,
RP11-216N14.5, RP11-301M17.1, RP11-540D14.8, RPL21P119, RPL7A, RPS2P46, RSPO1, RXRA, S1PR1, SART1, SBSN, SCAMP3, SCAP, SCRIB, SELENON, SF3A2, SGTA, SH3BP5L, SLC29A4, SLC39A1, SLC6A8, SMG5, SMG7, SNAP47, SNAPC2,
SOX12, SOX13, SRMS, ST6GALNAC4, STK11, SYN2, SZRD1, TAF6, TATDN2, TCEAL4, TELO2, THAP4, TICAM1, TLR9, TMEM121, TMEM233, TMEM250, TMEM9, TMOD1, TMUB1, TNK2, TRAF2, TRAF7, TRIM8, TTLL12,
UBAP2L, UBE2Q1, UBL4A, UTY, VANGL2, VPS51, VSIR, WASF2, WDR13, WDR5, WDTC1, WT1, YKT6, YY1AP1, ZBED1, ZBTB17, ZER1, ZNF282, ZNF316, ZNF358, ZNF672, ZNF687, ZNF768, ZNF777, ZSWIM9

Down-regulated or lower (250):
COL24A1, RP11-466H18.1, ZNF432, PNPT1P1, ZFC3H1, ZNF558, FST, RPS7P12, ODAD2, TLR7, SLC6A20, ANKRD50, PKP2, GOLGA8T, TIA1, GOLGA6L10, RP3-468K18.7, SLC20A2, PPIP5K2, RP11-500M8.7, OR7E125P, ZNF311, SLC39A12, COL19A1, DNAJB14,
ALPK2, HPGDS, TMPRSS5, E2F5, MACF1, RP11-810K23.10, TREML1, ZBED5, HSPE1P3, NUDT12, TMEM67, MIER3, HMGA2, NPR3, CDH18, ADAMTSL1, CAPRIN2, CA3, EEF1A1P11, CLEC2D, AC004556.1, WDR36, ARHGAP28, CCNL1, NEK3,
ZGRF1, ENTPD4, USP53, RAMACL, HSPA12A, TMTC2, SLF1, ZNF596, CHD1, KRT39, GJC3, SV2B, OR11H7, FCGR2C, PIGL, EEF1A1P19, EML4, USH1C, RGPD1, NHLRC3, RP13-585F24.1, ZNF816-ZNF321P, SLC27A6, RP11-120B7.1, PER3,
CXCL11, OPRK1, MICU3, MON2, PLAG1, SYCP2, TAS2R19, TGDS, TENM1, SHOX2, PAXBP1, GTF2H2B, NEK1, SMARCAD1, CCNYL2, GAPT, GDF7, IL1RAPL2, PDE5A, SECISBP2L, ASXL1, TAS2R43, ZNF251, INPP5F, RP11-101O6.2,
ELMOD2, CPXM2, CHODL, GATM, HLA-DPA1, SPINK5, ZNF211, CDH1, LUZP6, COPS5, AC104534.3, KRTAP3-2, RP11-23E10.4, COL21A1, UNC5D, CFAP418, RP11-823P9.3, ZDHHC17, EEF1A1P4, BIRC7, EPHA4, ARHGEF37, PGM3, CCDC14, XPO4,
RP11-673D15.9, ABCA5, U2SURP, DCLK3, GALNTL6, IL7, DPY19L2P1, ZNF266, NRXN3, PHF20L1, STK26, MKX, RP11-415I12.2, LGR4, YTHDC2, ZRANB2, TRMT13, TAF2, NRG1, ANKRD36, KRR1P1, TAS2R64P, TUBE1, IDSP1, PEX2,
PLCH1, UGGT2, ANKRD1, DNAI1, BTBD3, CFAP96, SPOCD1, PRKCA, CXCL9, PRPF39, EEF1A1P9, ZNF841, RP11-452N17.1, ADH6, ZNF439, KRT8P33, SHC4, TREM2, HOXC11, ZNF700, CNTF, SATB2, NR2C1, MAGEC3, MATN2,
NOXRED1, RXFP2, SLC7A11, RRN3P1, APOL5, KRT14, NIPAL2, CXCL10, PSMC1P5, MME, RBM39, AGGF1P10, SHISA2, ANKRD20A11P, WRN, PRIMA1, LMO7DN, KLRA1P, VPS37A, PPWD1, ZNF300, ZC2HC1A, NKAIN2, RPL9P28, RBM12B,
HOXB9, ETAA1, CFAP44, TENT2, GAPDHP15, BMP2K, RP11-75L1.2, KBTBD11-OT1, ARHGEF10, ZC3H7A, HLA-DOA, FCGR2B, MYF5, NEFL, SFMBT2, HLA-DRB4, KERA, LOC102724560, CEP95, SEPSECS, EME1, MTBP, MAK16, SLC16A6P1, KCTD9,
AACSP1, COL28A1, BRIP1, GBP1, KCNJ3, TBC1D3D, RPL3P6, NFXL1, PDE7A, TMEM161B, LPL, RP11-305M3.2, PTGFR, CSMD3, PLK2, EYA4, VMP1, CTC-451P13.1, CYP4F29P, CX3CR1, RP11-21I4.3, KRT40, MAP3K7CL, LRP5L, LPAR4
